Gene list: fulvestrant-7091
Species: Homo sapiens
Database: Harmonizome dataset CMAP Signatures of Differentially Expressed Genes for Small Molecules
Set type: small molecule perturbation
Association: gene-small molecule associations by differential expression of gene following small molecule perturbation
Measurement: gene expression by microarray

Increased expression (99):
ZNF16 CXCR4 PIK3R3 PEX14 RBM8A PLA2G4C IKBKB PNRC1 PCDH7 ARFRP1 ING1 SUPT6H COL1A1 CPQ OBSL1 RNF25 CCNG2 PDK2 TGM2 ALDH3B1 CDKAL1 LMF2 FAM131A ZNF79 PRUNE1
KMT5A POGZ KRIT1 ATXN2L GLRX GDAP1 CYLD KIF1C POFUT1 ISG20 CHST7 PIK3IP1 PML F2R RGS10 SLIT2 RECQL5 TRAF4 PTCD2 SLC2A6 ZNF350 ZNF467 PIP5K1C TBC1D22A SMAD3
CST6 MTNAP1 PTPN11 HDAC11 BTG2 SREBF2 PMP22 NR3C1 A1CF SF3A2 MXD4 KIF22 PARPBP PDE4DIP EPOR UBXN1 OASL PCDH1 PVT1 EPS8L1 MAN1C1 ABR MTUS1 LONP2 CLCN7
FAAP24 EXPH5 TUBA3C BICD1 DTX2P1-UPK3BP1-PMS2P11 GRB7 MAPKAPK2 SLC23A2 RAB27B CDK3 SPAG9 ID2 TNK1 TSPYL2 CA11 RRN3P1 SLC12A5 CDK2 TRAIP NEK2 SLC6A8 KDM6A LGALS8 EPHA3

Decreased expression (99):
ACVR2B, ATF7IP2, BBS7, BCL11B, BCL2L13, C6orf47, CBFA2T3, CCDC57, CCDC88C, CCND1, CES3, CHUK, CISH, CMAS, CUEDC1, CXCL12, DSCAM, DUSP13B, EEIG1, EGR3, ENTR1, FBXL15, FBXO22, FHL2, FOXC1,
GJA1, GRTP1, GRWD1, HSPB8, IER3, IFT56, IL15RA, IL17RB, IREB2, ITGA2, KCNMB3, KLF10, KLF11, KLF4, KREMEN2, KRT13, MANSC1, METTL8, MICB, MITF, MPPED2, MYBL1, MYC, NDUFAF4, NIPSNAP2,
NLK, NOC3L, NOL6, NPY1R, NPY5R, OTUB2, P2RX5, POLR1G, PPT2, PRR3, PTPRE, PUS1, RAP1GAP2, RAPGEFL1, RASGRP1, RHOBTB1, RRS1, SFMBT1, SGK1, SIAH2, SMAD7, SMG1, SNHG3, SOAT1, SOX3,
SPAG4, STARD13, STC2, STK25, TH, TIMM50, TMA16, TMEM120B, TMEM121, TMEM164, TMEM268, TNRC6B, TSEN2, TSKU, UBIAD1, VPS33A, WDR3, XBP1, XK, YRDC, ZBTB39, ZBTB48, ZBTB6, ZFP30
